Organism: Homo sapiens
Source: CM4AI KOLF21J CRISPRi Gene Perturbation Atlas, Harmonizome

Up-regulated genes (272):
ASMT, CHRNA6, GH1, AIMP2, NEU4, ADRB3, CPB2, RICTOR, SERPINA1, ASTL, GALNT15, TPPP2, MAMDC4, AQP2, GLMN, RSPH1, CD3E, MKRN3, IL1R1, RUNX3, TSPAN16, TTC21A, VTCN1, FAM90A1, PRELP,
SLC16A8, CCDC175, GABPB1, FIBIN, CCNA1, CNTF, TFEC, MROH2B, NPAS4, HNF4A, CPB1, FXYD3, CALHM3, ALPG, SI, KLK5, NUTM2G, DSPP, KCNJ3, CATIP, ZC3H12D, IRGM, AK3, MAOB, ZNF222,
COXFA4L2, EFTUD2, PFKFB3, LOC122539214, OR52E4, NR2F1, SLC6A17, MYO16, CXCL16, PLBD1, CD300A, C10orf105, EXOSC5, CPZ, LOC114841035, KCTD11, TRIL, AMN, TNS4, GDF10, GLYATL3, GOLGA8H, SPATA9, PKD2L1, FZD5,
PLXDC2, LSM4, PCDHA2, MANBA, H3-5, FMO1, FRS2, WNT2, MYL10, SRMS, CD160, HRCT1, CGB7, SPEM1, ERAS, CNTNAP4, LDHC, NPHS2, ZNF597, ST6GALNAC2, GIMAP8, C1QL2, DERPC, CA4, CA9,
CMTM5, IQCN, TLDC2, ATOH7, NGLY1, HLA-DQB1, GALNT5, ZC3H11B, HTR1B, RSAD2, ORM2, CIROP, CFAP299, MFAP5, TGM2, MTTP, IL1R2, AKNAD1, LAMP3, ANGPTL6, TIE1, ETV7, LHFPL7, OR7C1, NYAP2,
CDSN, GNG14, TAS1R2, ARL6, CFL1, CD44, IL13RA2, SPIN1, UBQLN1, SRSF7, YY2, FER1L6, OR6F1, SLC6A2, TEX48, TBXT, ZNF79, ITGB1BP2, PCDHB13, TMEM179, NKX6-2, LIMD2, TGM3, ZNF493, ARHGDIB,
SOX6, ASB17, CSAG2, TMOD4, SPATA45, SLC5A2, MYH4, ADGRG4, RP1, PABPC1L2B, JPH2, CFB, MORC1, PNLDC1, PLXNB2, OR51I2, NPPC, EIF4EBP1, FAM3D, SIGLEC1, PLB1, SLC7A14, RHCG, C17orf100, JPH1,
CXorf58, DHRS2, UBE2U, ZBED1, SLC15A3, TRPV6, ANKRD2, FBXO39, FSHR, TMEM9B, ADRA1B, MAGEA12, NPIPB7, CARD16, CX3CR1, TRIM77, IFIT1B, ABCA13, F13B, ASAP1, MIP, TNFRSF1B, PIWIL3, GIGYF1, LRAT,
CD53, TLR4, INTS6, CXCL14, PPP4C, C5orf34, TNFSF11, PDZD9, SLC4A3, PTGER1, UNC13C, SCARA5, GHRH, RAD51AP2, BHLHA9, MR1, IL6, GUCY2D, MEI1, PIRT, COL6A3, CALML6, SPNS3, SOX21, ERFE,
RNASE9, MC5R, IRAG2, DDX54, GPR35, RNASE2, GRTP1, H4C12, PFN4, CFP, CDS2, C1orf162, CERS6, MEGF8, LRRC72, PRAM1, SLC28A1, FAM237A, PRR35, ASB5, SLC9A3, ZNF575, KHDC3L, MOGAT3, OR56A5,
MGAM, ZEB2, IHO1, ZMYND15, TLR6, LOC124900192, RASSF6, HSPB2, CSNK2A3, IL12RB1, ANO3, SLC41A1, IL1A, RBP4, MYH15, NUS1, HRG, FNDC9, KL, PPP1R27, TGFB1I1, IGFBP1

Silenced gene: BICRAL
